CPC014 PC3 6H-hy-10344-10.0
Homo sapiens, Enrichr library LINCS L1000 Chem Pert

Set type: genes differentially expressed after treatment with a drug or compound
Resource: https://clue.io/

Up-regulated or higher (12):
- PLEKHH3 (pleckstrin homology, MyTH4 and FERM domain containing H3)
- PRR14 (proline rich 14)
- NPM1 (nucleophosmin 1)
- KCNK7 (potassium two pore domain channel subfamily K member 7)
- JAG2 (jagged canonical Notch ligand 2)
- VAMP2 (vesicle associated membrane protein 2)
- NAV2 (neuron navigator 2)
- HSPA13 (heat shock protein family A (Hsp70) member 13)
- HK1 (hexokinase 1)
- LINC00472 (long independently transcribed non-coding RNA 472)
- SPICE1 (spindle and centriole associated protein 1)
- SIGLEC8 (sialic acid binding Ig like lectin 8)

Down-regulated or lower (7):
ICAM1 MELK CLDN7 BCL7A JPT2 HSPH1 EED
